Gene list: CRCGN015_HEPG2_48H:O01
Species: Homo sapiens
Database: Harmonizome dataset Carcinogenome Chemical Perturbation Carcinogenicity Signatures
Description: UnTrt perturbation at 48 h in HEPG2 (Carcinogenome)
Set type: small molecule perturbation
Association: gene-small molecule perturbation associations by differential expression of gene following small molecule perturbation
Measurement: gene expression by L1000 assay

Increased expression (1000):
IKBKB, CXCL2, ZFP91, CASC3, SASH3, TMSB4Y, MINDY1, TFF3, HERC6, TSPO2, BAG1, CFHR5, OR7E24, TAS2R4, ERMAP, ACE2, SLC9A5, HABP2, GRM6, BCL2L14, TMA16, ADH1C, IL4R, SNAP25, MAGEA10,
OR12D3, LY86, NMBR, CLEC4E, FGR, RHBDL1, LGI2, TNN, AURKC, PLA2G3, MS4A5, ANKMY1, LRRC31, ADCYAP1, ONECUT1, GPR132, DNALI1, KIT, OR5I1, ULBP1, LOC105379278, GREB1L, DRD1, LY6G5C, MEPE,
CT55, FMO5, OR1D4, RAB30, KISS1, CHRNA10, LASP1, KIF25, TAS2R13, UGT2B15, ODAD2, RPH3A, PNMA3, ZCWPW1, IL7, SEC14L5, CELA2B, TUBA8, WRNIP1, CD1C, LDHC, FBXO46, VPS50, CBR3, AIPL1,
FRMD1, GRAP2, PRH1-TAS2R14, FRY, F13B, STIM1, SFTPB, SLC6A16, HTR1B, MAP3K8, ASCL3, CCDC33, BCL2L10, PTPRT, TESPA1, DOCK2, HTR6, SCT, HOXB3, CD33, NFX1, DENND4A, TTPA, ADAM30, RRH,
ZNF507, RORC, NPIPB6, ADAM20, POU3F4, HPN, ARHGAP11A, AKAP3, HLA-DMA, MPIG6B, F2RL2, TAAR2, KIF5A, CFAP45, PRR3, CD86, CWC25, OR1G1, GUCY2C, TMPRSS6, APOL5, KRT9, PAQR6, IGFBP2, RUBCNL,
GOLGA6B, ANKRD34C, TAAR5, SSTR4, GNAT2, PHF8, OR1F1, PITX2, ZMYND10, HDAC11, LRRC32, GFRA4, TCEANC2, PRKCE, AXIN1, DLX6, SH3BP5, CALCA, TLX1, ADAM29, DCC, ERBB4, IRF8, H2AB2, GSTCD,
SPAG4, FSHR, FCER2, COLEC10, TSC22D4, INO80D, ATP6V1G2, CARD14, PSMB3, POM121L2, CYP2B6, INPPL1, SELL, CCDC170, SAPCD1, IL10, CSN1S1, SLC6A1, CHRM2, KCNC4, RAB31, CHRD, OVOL3, ACRV1, CETN1,
TJP3, VAV1, PEX5L, SPTLC3, PSG2, RALGPS2, NAV3, LGALS9C, FETUB, SHOX, CNTFR, TRIB3, SSBP2, MSH5, IL25, MAGEL2, PYHIN1, INPP5J, KDM4D, MYO1A, GNG3, PIK3CG, RGS7, KIAA0513, CSF2RA,
NEB, CRYGB, HEPH, TTC21B, GATA3, LGALS13, CNTLN, IL12A, DRAP1, TRPM2, PRDM1, ABHD11, GPR85, IL12B, ZNF835, ZNF76, PGPEP1, ARFGAP2, VPS35L, ZNF816, CCDC9, BFSP2, PGLYRP4, ADRB2, DNAAF1,
TBL2, HOXB5, BLNK, KCTD13, GAN, RBMY1J, SGPP2, BMP2K, HRH4, CD37, CCDC86, CTAGE1, FFAR2, BACE2, PPEF2, GALR2, CAMK2B, SACK1E, SOX30, PFKM, ADCY7, SLC22A14, TBX4, RRAGB, WDR4,
SPTBN2, MTHFD2L, KRTAP2-3, CYP2C9, PSG9, ACAP2, XCR1, TRAPPC6A, OR7A5, CCIN, KCNQ3, IPCEF1, FLRT1, ACSM1, SYN1, KCNG2, PRDM5, NANOS3, BIN2, CNPY3-GNMT, MAGEB4, GJA3, MMP27, IL22, C8G,
DIAPH3, SULT1C4, KCNE2, SSX1, SIGLEC5, BARX1, CD180, ITGAM, FLG, PHKG2, MAGEA8, LILRB4, GPT, DNAH6, SHOX2, ZNF154, NID2, HLA-DOB, CD5L, IGSF6, PGM5, CHRM4, HRH2, FAABTP, ADGRB1,
OR10H3, DAO, GPRIN2, GFRA3, GPR39, RNF40, IL5RA, TEC, PMFBP1, DOP1B, SHCBP1L, INHBC, AMHR2, MGLL, NR5A2, OLAH, TNFSF12-TNFSF13, NCF4, FRAS1, INPP4B, SLC9A3, SATB1, ZNF671, POU2F2, TRHR,
MSRB1, GJB1, RBL1, LFNG, CTNNA3, SSX4B, CFAP73, BATF, CLDN9, CHRND, ITGAX, KLC3, ATG10, IFNA7, OXCT2, LGSN, NHERF4, SIRT6, LMO7, VCX3A, LILRB2, CLEC16A, PLA1A, CFHR3, SAMSN1,
PTGS2, OR1E1, ANKRD37, AFF2, FBRS, NEIL3, TLL2, PDHA2, SMCP, BCL2L13, NDUFAF5, RDH16, ZPBP, KNG1, PDE7B, SZT2, ARHGAP24, CYP2W1, BATF3, CD80, NPPA, NHLH1, CDH20, CASS4, RFPL2,
MCTP2, APOBEC1, B3GALT5, SIK3, TRIM66, CNTNAP3B, HAO1, TCHH, TNFRSF8, YIPF2, RPA4, S100G, IRF5, FAM204A, PAPOLB, SULT2B1, IL37, BTK, IFNW1, B3GNT4, HROB, SLC5A7, OR7A10, ST7L, SIGLEC8,
GDE1, SCN11A, SLC25A16, TMC5, PPARG, SYK, ATP5MF, AIM2, HPX, SLC20A2, DUX4, MTMR10, PRDM16, IFT54, CA14, CEP152, HAUS6, ABCB11, WNT16, TMPRSS15, TEX12, FGF7, AVPR1B, MASP1, RAX,
C2CD2L, RAB40A, DEF6, EFR3B, GLRB, CCNO, MLNR, SLC18A3, SLC25A4, NCR1, FAM174C, FASLG, CDK3, RIPOR2, SLC39A2, OR7A17, OR2F2, CEP250, ZP2, QPCT, DCAF4, IL6, HHLA1, ATP10B, NEURL1,
GPR45, RSPH14, RBM23, DOK2, HOXA10, MX2, HLA-DRB1, PDE1B, PIP4K2B, GPR31, CCDC144A, APOBEC3F, ITGAL, GABRA4, OR10J1, NR1I3, MAGEC2, PRKCH, MIMS2, PSG6, AQP6, LRCH1, RFX3, SNX11, GHSR,
NFATC4, ST18, UGT8, IHH, AMBRA1, STAP1, FSCN2, TSBP1, PTGER3, CPEB3, CORO2B, NOL10, NFKBIB, PLCH1, AVIL, TLR7, GRIK3, MBIP, PHF13, TMEM265, MEGF9, NAA11, TNIP3, GNG13, PMM1,
C2CD2, PRRG3, MKLN1, IRF9, ABTB2, HTR3B, PLAGL1, OR2S2, ADAP1, CYP2C18, ETNK1, ALLC, PTGIR, TRMT61A, FUT2, GPRC5D, ITIH1, GCNT1, USP29, CXCR1, CDSN, LTA, PRSS8, MCF2L, FAM135A,
MASP2, EXO5, STX11, CD1D, PAQR5, PLEKHG5, RNF17, NPY4R2, HOXB7, GPR88, MAMLD1, NXF3, FGF6, VCY1B, SMPD2, SEMA6B, CALML4, LOC107987479, GRM4, NUDT19, TNFSF4, SCRN1, CRHR2, STUM, GTF3C5,
MUC13, NSUN7, RECQL5, LHPP, CEP72, KCNA10, C4BPA, HECW1, MEFV, TAS2R7, PSPN, SPICE1, NKX2-1, KCNE4, HOXB6, LILRA6, HYDIN, GPR37, HAND1, DNAH7, LILRA5, FASTKD4, AK5, DCHS2, CEP164,
PLAC1, OR2H1, EGF, CTRB2, GABRA2, KRTAP5-2, TNFSF9, CINP, TBC1D10C, YJU2, IL26, PCDHB16, RAB4B, MARCHF1, OR7C1, DDX60, CEP41, PIK3R5, CRYM, PRLR, ADGB, C8B, SCN10A, SEMA7A, SPAG1,
IFIH1, TNFRSF9, ADAP2, OPN1MW3, RFPL3, NTRK1, DNAJC11, KRT38, MUC4, OR2B6, RNF32, MYBPC3, TMEM131L, KCNH4, TBC1D3G, PRDM9, LCE2B, PGR, TESMIN, FBXW10B, DDX4, TRPV5, NCF1, DNAI1, LRIG3,
KPLCE, EGR4, NAMPT, FPR1, TCP10L, CCN4, DUSP4, AARS1, GPLD1, RPAP1, CACNA1A, WAS, BRDT, CCNDBP1, FN3K, HOXA10-HOXA9, DRD2, STXBP5L, BAAT, FSCN3, CRTAP, ITK, MYH14, ITPK1, CR1,
CDY1, IL13, SLC25A30, WDR62, TICAM1, ZNF35, SLC19A3, CASP5, SMR3A, POLDIP2, PSG11, CCDC82, SERPINI2, CABP5, EPB41L5, FOXJ1, SPATA6L, RUBCN, SLC1A3, PCDHA6, SERPINB7, ABCA6, FOXN1, CTRL, ZNF234,
SYMPK, A4GNT, TGM5, LAG3, PNLIPRP1, RNF122, IFT140, CGREF1, POF1B, MTCL1, PCDHGA5, HID1, CIBAR1, HCN2, OR2J3, ZIC4, FAM184A, GSAP, MAP3K14, ETV7, HOXC11, HS3ST3A1, TRPC3, RPL23, SLC17A4,
CES1, SLC2A4, RAB33A, MC4R, REXO5, HAPSTR1, GSG1, IL23A, ADAM21, CLIC2, SLCO1B1, GNAT3, C8A, UCP2, CLASRP, BRS3, THG1L, FKBP6, TREML2, TPSD1, RNASE6, HCK, DGKG, TAC4, NACA2,
PI15, HOXC5, RAB1B, CFAP74, CFAP69, BCL7A, HRH3, ATP12A, OR11A1, NPAP1, TANC2, HOXC10, CHRNB3, RPL10L, PHLPP1, CASR, DENND4B, PGP, IL15RA, ZNF528, ZSCAN2, KIF24, HAND2, TRPC4, BCORL1,
JADE2, RAVER2, SIL1, SORBS1, TDRKH, AGFG2, GNG7, GUCA1B, STRN4, RBP3, GAA, WNT2, LINC02854, KCNJ6, SIGLEC6, NEUROG3, TRIM6-TRIM34, PRDM13, PRMT8, UTY, EPPIN, DNAH3, CD300A, ZNF552, ZNF518A,
H2AP, CAPN11, TSPAN9, RNASE2, PRKCG, USP19, CNTN5, SLC22A13, STOML1, SOCS4, HNF1B, IL9, MAP3K13, WNT3, ANKRD40CL, CPA2, PLEK, IL33R, CYP2C8, MYB, ADAMTS6, IRGC, ENPP4, GNL1, TRPM8,
KRT36, GAGE1, GFER, CALCR, LINC02210-CRHR1, FGGY, IL2RA, KCTD11, IZUMO4, FGF16, CH25H, GPR68, MAGEB3, IL9R, CEND1, GP6, BMP15, CREB3L1, KNL1, IFI44, GTPBP6, LGALS14, RASIP1, SLC38A4, B3GAT3,
PIM2, ZFY, ACACA, GPR18, FAM53B, CCL1, LYST, HOXB2, GPR15, MSH4, ESR1, TMEM248, GOLM1, ATXN2, MAP3K19, CYLC2, SSTR1, AKAP4, KIAA0319, IKZF2, RDH8, FAAP20, MYL4, SLC10A1, ADA2,
SRCAP, ZNF467, TBXT, SLC25A31, FBXO22, PDCD11, BRCA1, KCNV1, PDE12, ACAD10, PRM2, RNF25, HIVEP3, GRPR, DNAH2, GPR6, CLCN2, IFI44L, ZBBX, SYBU, HOXB9, RASGRF1, FCN1, ACSBG2, ODF1,
AKR1C4, FAM110A, PDZD7, TRAFD1, ATL2, KDM8, TMEM156, DNAAF8, BTNL3, MRPL44, IL18BP, CYP7B1, EPN1, KCNMB1, DMWD, ZNF701, NPFF, ABCG4, RAD51D, SHROOM2, CD244, DEPDC5, BEAN1, CCR1, ZNF574,
ZFP2, SMG6, GNRHR, CRB1, TRPC7, UBQLN3, TCIM, ANO3, HPSE2, LORICRIN, HNRNPC, SLC35G2, VRTN, STX1A, PKDREJ, LTB4R, MLC1, CACNG4, IGFBP3, GEMIN7, TAC1, GFM1, FAIM2, MS4A1, ADAMTS7,
CEACAM4, BCL2, HSD17B3, RUNDC3A, DKKL1, MYH7B, CHRNG, ARHGAP25, LIPF, PNLIP, MX1, DNASE1, UCP1, CYP4F3, KRT34, PHF24, HYAL4, LOC100652777, HERC3, NR1I2, TMEM39A, IMPG1, CCR7, GPR52, PCGF2,
ANKS1B, HLA-DMB, CCNP, TCTN2, CTSS, TULP2, S100A12, S1PR2, SIGLEC15, IL2, CXCR2, GNGT2, EXPH5, BSCL2, KRT24, TLN2, PCDHGA10, CCL4, SLCO5A1, OPN1SW, MTNR1B, CHIA, ARHGEF16, GP1BA, MLPH,
CEACAM5, SLC7A8, IL19, MRPS2, ADTRP, KAZALD1, H3-4, GRIK4, CCDC87, SYNE1, HSFX2, ADGRA2, HOXB8, GAST, BAALC, MCF2L2, SYTL2, HOXA11, IL12RB1, OR1A1, AGO4, AFF3, EVC, KRT12, OASL

Decreased expression (608):
KIF20A, SNRPB2, ENY2, ATP5PB, HSD17B11, CAMLG, NDUFS2, ALDH1A1, MDH1, PTTG1, TMEM50B, RTCA, MTERF3, MRPS16, DDRGK1, TXNDC15, MMD, MORF4L1, CCT4, ATP5F1C, HSPA8, TBPL1, LPGAT1, LDHD, LYPLA1,
CGGBP1, SPCS1, TIGAR, SLC25A3, BCAS2, MCUR1, RNF139, ZNF232, KCTD15, RPA3, QRICH1, NDRG3, HAT1, ISOC1, CETN3, NUP93, SNRPE, FAIM, BAMBI, ASH2L, SNX7, CRK, NCK2, A2M, ANXA5,
CXADR, PCNA, PLIN2, ITFG1, DGAT1, KPNA2, APOH, VAT1, YME1L1, MEX3C, LYPLA1-TCEA1, DNM1L, NRBP1, ZNF12, ALG5, LSM8, TAF9, GRK5, SMNDC1, CEBPZ, ZFYVE16, UBA3, DTD1, DDX27, EIF2S3,
NUP37, CAB39, GABARAPL2, UFM1, SDCBP, DDR2, CCNH, TSPAN4, SLC4A1AP, SARAF, SAP30L, PSMA5, HNRNPR, INTS8, HNRNPK, IMMT, ESF1, NAE1, CBFB, EIF4EBP1, THAP11, GTF2B, FDX1, DEK, MT1X,
IDH3B, H1-10, RRM2, DDX50, MKKS, TRAM1, WSB2, PPA1, ZMIZ1, SRRM1, NME7, RWDD3, CCNB1, CRYZ, FAM53C, RPN2, DDOST, WTAP, SMAP1, RNF44, TMEM230, TXNDC9, IST1, PSMD7, PTTG1IP,
KATNA1, PPM1D, PPP1CB, PHF10, KARS1, OAT, UBXN2B, ID1, TDP2, ATP6V1G1, MMADHC, GIN1, SSB, HOMER1, CKAP2, GATD3, CRELD2, RNF10, RDX, ALDH7A1, EIF3H, COPB1, UCHL3, RB1CC1, RWDD2A,
ESD, OGFOD1, LYRM1, S100P, PNRC2, EML4, EXOSC8, QARS1, TUBD1, RARS1, NTAN1, TRIAP1, SKIC3, ARMC1, PMS2, MNAT1, RNF38, WASHC4, UBE2N, PPWD1, MKNK2, MRPL15, HSP90AA1, SSR1, ZNF207,
SNRPD3, GID8, AGBL5, RPF1, ZWILCH, WDR82, SPHK1, CRY1, NUSAP1, APEH, KIZ, AKIRIN1, ACOT8, FKBP1C, APH1A, PDIA6, TRMT61B, WDR12, XPNPEP1, TERF1, FN1, COG4, PJA2, DONSON, MGAT4B,
GOLT1B, HMGN1, ARL6IP5, COL9A3, LEPROTL1, H2AZ2, POLR2K, YTHDC1, GCC2, TRIP4, SERINC1, FAM13B, JAG1, SUGCT, COMMD10, TMA7, NDUFS5, ASAP2, AKIP1, SKP1, NUDT1, PCMTD2, COPS5, EPS8L2, CTCF,
UQCRC2, YARS2, CHD1, GLT8D1, ATP1B3, RBM22, HNRNPH3, MLH1, COA7, MXRA7, TATDN2, SNX3, NISCH, SRSF6, LOC102724594, MTDH, CSE1L, SOBP, CFAP20, IFNGR1, MCM6, ACTN1, ELOF1, DERL2, CLK4,
SFXN3, YTHDF1, SSBP1, CCT2, SLC38A2, BCAT1, MIS12, DYRK2, RTCB, MFGE8, CSGALNACT2, SAMHD1, NARS2, EEF1E1, HEXIM1, PCLAF, ISCU, ZNF189, UQCRB, IMPA1, USP33, CNDP2, EIF3E, XPO7, MYH10,
HADHB, ZNF706, BRD3, H2AZ1, LITAF, DHX15, UBB, TRAK2, DNAJC9, CIRBP, PPP1R8, PRKD3, PFDN1, SH3GLB1, CKS1B, CRBN, CALM2, AIMP2, RPP38, DDR1, CYB5R3, APOA2, NUDT9, TMSB10, ANP32E,
NUDT21, TPX2, UFSP2, ATP5F1E, FBXO21, SLC35E2B, FANCI, GDI2, MOB4, UBE2E3, ID3, HAUS3, RBM12, PSIP1, SNRNP27, COQ9, COX5A, FBXL12, DOK7, MACROH2A2, SPOCK2, YIPF3, HSPA13, GNAS, CRNKL1,
ADGRG6, CSNK1G3, PANK2, SEPTIN8, KIFBP, SNRPB, PTGES3, ABHD6, SYF2, CHFR, POLR3F, CEBPB, DDHD2, PROS1, KMT5A, PCYOX1L, DDX1, PIGP, SEH1L, DDA1, UBE2D3, CLNS1A, SPTLC1, MELK, PDCL3,
PLPBP, DNAJA2, MANF, TMEM59, SIRT2, SCAP, PRKRA, SEC11A, THOC1, PDF, FASTKD5, LAMTOR3, PCBP1, AOC3, CBX3, ACADM, GNL3, AMZ2, MOCS3, NUTF2, TRIM33, UBE2Q1, KIF14, EIF3I, PLEKHM2,
RBP4, COMMD3, STIP1, PSMA1, DDX19A, UBE2V1, AURKB, SERBP1, KIN, FLNA, DSTN, WASHC3, TXNL4B, PCTP, PMVK, CTSB, KIFC1, SNTB2, HPRT1, MTFR1, UBE2D2, COX7C, IGFLR1, ABI1, DPYSL2,
DSG2, TMX1, DHX8, BABAM1, USP14, KHDC4, HIPK1, HNRNPA0, CERT1, BMP4, DPM1, PPP2R3C, FERMT1, SOX9, PSMA4, ELOC, CIAPIN1, LNX1, FILIP1L, HNRNPAB, PPP1R12A, HSP90B1, ADD3, ETFB, MUTYH,
CSTF2, ITGAV, PPM1B, RARRES1, ADSL, YWHAB, CPSF6, DNAJC1, DYNC1I2, VPS4B, MTUS1, DNAJA1, SYNJ2BP, GPX3, PRC1, CMPK1, VPS26A, POLR2B, GNG10, CTSK, SLC41A3, KANSL1, TCEAL4, CES2, COMMD3-BMI1,
VPS33B, PHB2, MYL12B, ATP5MC3, HNRNPM, NR2F6, PABPC3, TOP2B, NPTXR, ZNF667, RIC8A, MYL9, TAB2, CYB5B, MTF2, TDRD3, PPIB, NELFCD, KYAT3, FBXW11, RAD17, PRKACB, MAIP1, ITM2B, KANSL2,
EIF3A, RAB22A, ZWINT, NMRK1, PAPSS1, SYNPO, FRMD4B, PITPNA, SMIM10L1, LAPTM4B, ETF1, G3BP1, SEC23B, EIF4A2, CYP20A1, ARMCX3, RNF130, CNOT7, TM9SF2, BAK1, TOR1AIP1, PDE8B, ACY1, ZBED5, CRADD,
STAT3, SRP14, NFYB, FNBP1L, UBA2, ASPN, CAP1, THBS2, PIGT, SELENOT, DLGAP3, TRA2B, BGN, NDUFS4, IFT52, LGALSL, ID2, RPS6KC1, NES, NSA2, BUB3, LYSET, PSMD6, PRKAA1, PLEKHA1,
VPS28, ROBO1, JOSD1, MGMT, CAMK2N1, COPS4, GNAI3, FYN, CX3CL1, TES, PJA1, DOCK4, ADGRA3, SPCS2, CAPZA2, B3GNT3, IARS1, APOO, ACAN, UBA52, SLC66A2, WAC, NOL7, LAPTM4A, SKIL,
PRPF40A, YIPF5, SS18L1, ACTA2, WDR47, HP1BP3, PRPF4, BCAP31, SLC25A32, ADGRG2, NBEA, ANKHD1, PEX2, SNX17, PPP2R2D, MCM4, SERINC5, ELMO2, ANKRD11, MRPL39, RRAS2, GNG5, LOC122526780, RFK, PCSK5,
CCNI, HS2ST1, TMEM204, ECHDC2, BCAP29, CIB1, PRCP, NAALADL1, PBX1, AP3S1, SNW1, GTF2E1, TP53RK, ATP5PO, HEXB, MSRB2, SRSF3, SNX4, GPN1, AIDA, IGF2, ASPM, HSPA5, SESN1, ABHD17A,
KHDRBS3, CEPT1, LAMTOR2, TMEM184C, CTNNB1, HARS1, LSM14A, POGLUT1
